# PCGF2

Organism: Homo sapiens
Source: Harmonizome dataset LINCS L1000 CMAP CRISPR Knockout Consensus Signatures
Set type: gene perturbation
Association: gene-gene associations by differential expression of gene A following perturbation of gene B
Measurement: gene expression by L1000 assay

polycomb group ring finger 2. The protein encoded by this gene contains a RING finger motif and is similar to the polycomb group (PcG) gene products. PcG gene products form complexes via protein-protein interaction and maintain the transcription repression of genes involved in embryogenesis, cell cycles, and tumorigenesis. This protein was shown to act as a negative regulator of transcription and has tumor suppressor activity. The expression of this gene was detected in various tumor cells, but is limited in neural organs in normal tissues. Knockout studies in mice suggested that this protein may negatively regulate the expression of different cytokines, chemokines, and chemokine receptors, and thus plays an important role in lymphocyte differentiation and migration, as well as in immune responses. [provided by RefSeq, Jul 2008] (NCBI Entrez Gene Database, 7703)

Increased expression (249):
RPS4Y1, GJA1, NEBL, EIF1AY, KDM5D, SRGN, TNNT1, ARNT2, FABP4, RTN2, ACKR3, PRAME, S100P, TACSTD2, MT1E, ARMCX2, GRB7, ID4, PDE2A, VWF, CD40, ADIRF, AQP1, THBD, MT1G,
CEACAM6, RGCC, CXCL1, BLTP2, ZNF395, TNFSF10, CAV1, RAMP3, JCHAIN, CFD, C14orf132, ACP3, COL21A1, SCGB1D2, ST6GALNAC2, KIF2C, FKBP4, EZR, EPHB2, SCGB1A1, MT1F, CD93, SLPI, MECOM, AKR1C3,
GPM6B, FXYD3, FRZB, S100A9, NFATC3, SGK1, SPARCL1, APOLD1, CSRP2, S100A2, OLFM4, CXCL8, MEF2C, CRISP3, EGFL6, CETN2, STC1, EMP2, DEFA4, CDH5, IGFBP5, MT1X, TMSB15A, UCP2, LRRN3,
BCL11A, CPE, DACH1, INHBB, CSGALNACT1, ANOS1, TKTL1, DST, SORD, ITIH5, NEDD9, CSTA, HMGCS1, SHC1, KLF11, MT1M, DDX3Y, HBB, CHN1, ID3, ID1, RAI2, FASN, CLEC3B, NPTX2,
CYP4B1, TESK1, BANK1, AZGP1, ZNF185, TBC1D9, PLP2, ASRGL1, HLA-DRA, RHOB, STC2, NPY1R, GPX3, CSF2RB, MAOA, SNCAIP, CAV2, MT1HL1, HEY1, ARMCX6, PALMD, TPPP3, BPI, ZNF467, FGFR3,
NETO2, MSMB, SCD, ATP6V1B1, ACTG2, BIRC3, SEMA6A, MS4A3, UTP14A, CD44, RXYLT1, PLVAP, HTRA1, NXN, AGTR1, FGFR2, PDZRN3, NEFH, COG7, ENTPD1, MLPH, DDAH2, DYSF, ARPP19, PAPSS2,
HCRT, TRIM29, SDC1, LMO3, NTRK2, MAGEA3, WFDC2, SLC6A8, MLF1, SNHG32, MEIS2, ALOX5, ZNF423, FADS1, FABP6, PLA2G4A, TGFBI, FAM171A1, G0S2, PTGER4, CDHR1, KCNK3, PFKFB3, COL14A1, NDRG1,
S100A8, PTH2R, SLC25A46, SYBU, RAB13, KRT5, SPAG5, PENK, SEMA3F, TPSAB1, EML1, LGR5, SHCBP1, CP, C7, TSPAN7, FGF13, ANGPTL2, ANKS1A, SLC12A2, OLFM1, CAMP, ENPP4, TARBP1, ACKR1,
NRCAM, COXFA4L2, KRT17, NGRN, CNN3, NOTCH3, IL6, AQP3, CHI3L1, MFAP4, KCNN3, DLK1, MT1H, KYNU, RND3, COL15A1, LIMCH1, LPCAT1, ANXA3, LEFTY1, KRT15, PKP4, FAM107A, CLDN5, TBXA2R,
TPBG, KCNJ15, PHF10, RASGRP1, GEM, CCL17, MGLL, DHCR24, FBXO5, RPS6KA2, RPL39L, LMO2, ALPL, ABI2, ANGPT2, ADGRA3, BID, HSPB8, NELFE, RPL36AL, LTF, EPHX1, EFHC1, TCN1

Decreased expression (250):
XIC, SIRT3, PEG3, PCNA, DKK1, WT1, DAPK1, ACSL5, SPINK1, ALDH1A1, MFAP5, NFKBIE, RNPS1, PHACTR2, DIPK1A, SFRP4, CTSZ, HERC6, MAP7, MBL2, DSP, DNTT, ACTB, NLRP2, COL10A1,
SRC, TRIM14, LGALS13, IFITM1, SMC1A, TNFAIP3, LGALS3BP, OLR1, DHRS11, APLP2, ENPP1, S100A10, EIF5, DPYD, AMIGO2, HSD17B2, ENC1, IKBKE, THBS2, TIMM22, CTSB, GALNT12, PDCD4, KRT18, CTSE,
CXCL11, TNFAIP8, TRANK1, KRT8, TNFRSF10B, TCTA, TEX10, TYMS, ABCG2, OAS1, EIF1AX, TARP, HSPA8, OAT, CNOT7, TUBB4B, TNFSF4, VPS4B, IGFBP6, IFITM2, PLAAT4, GLS, LY6E, SLC46A3, SCG5,
MCUB, TGIF1, DUSP2, IL32, ABCA8, SPIN1, NKX2-1, KLF10, TRIM22, ABHD4, SLC16A1, KRAS, KDM6A, CPVL, SPTLC1, HNRNPH1, ISG15, TNFRSF1A, RCAN1, CTNNB1, CPEB1, GATA6, OAS3, HTR2B, PRKCB,
IFITM3, CD84, GABARAPL1, AK4, SEL1L3, PTPRD, RSAD2, SPINK2, DPP6, PHLDA2, GLDC, PARP12, CLTB, PDGFRL, H2AX, AQP8, COL9A3, ABHD6, RAB14, SORL1, TDRD7, PLIN3, NAP1L2, RFC2, CHP1,
HBD, MALL, TGFA, PNMA2, AP1S2, CXCL10, ASPA, ANKRD10, CITED1, FA2H, TSPAN5, KCTD5, ST14, TMEM38B, RNF128, NPTN, DSE, SLC5A6, EPYC, SAMD9, IL13RA2, PLS3, OAS2, HACD1, ATP8B1,
SPATA20, CGA, GSAP, CD1E, HSPA5, UGT2A3, FAM30A, XPO7, ACOX1, METRN, IL6R, LAPTM4B, EDF1, PTPRA, RAD23B, LIPG, MBNL2, LPIN1, RBM38, VPS13C, TFPI, ADM, UBA1, SMAD7, RBM47,
ACE2, CD1D, CORO2A, IL15, NAT2, NANOG, PCSK5, ZNF91, PDZK1IP1, IARS1, CALCA, LAMB1, NOP56, INHBA, ABHD2, CCL8, TNFRSF17, KCNE4, TMX4, AFF1, GNAQ, SELL, PRKCA, STEAP3, DHFR,
ADAT1, PERP, ECM1, TMEM255A, POU2AF1, PRKCZ, IFIH1, ZMAT3, IARS2, TNFAIP6, LMNB2, PPP2R2B, TFF2, AK1, GLIPR1, SGPP1, AKIRIN1, RAB11FIP2, PITX3, SI, TNFRSF21, CDA, PRNP, ADA, STK26,
PTGDR, MORF4L1, RIGI, ME1, EREG, ALDH1A3, MTMR11, HOXA5, PACSIN3, PGC, ZNF665, DHRS2, CAPRIN1, CEL, ADGRG6, PTGIS, ZFAND5, GALNT6, CREB1, BZW2, NKX2-2, IFI35, SULF1, DTX4, TENM1

Link: https://ncbi.nlm.nih.gov/gene/7703
